# CPC018 MCF7 6H-mycophenolic acid-10.0

Organism: Homo sapiens
Source: Enrichr library LINCS L1000 Chem Pert
Set type: genes differentially expressed after treatment with a drug or compound
Resource: https://clue.io/

Up-regulated or higher (61):
- RETSAT (retinol saturase)
- ICAM3 (intercellular adhesion molecule 3)
- BRD3OS (BRD3 opposite strand)
- ZNF83 (zinc finger protein 83)
- NBR1 (NBR1 autophagy cargo receptor)
- MTMR7 (myotubularin related protein 7)
- BBIP1 (BBSome interacting protein 1)
- AOX1 (aldehyde oxidase 1)
- ALOX5AP (arachidonate 5-lipoxygenase activating protein)
- COX7C (cytochrome c oxidase subunit 7C)
- ANO10 (anoctamin 10)
- GUCY1B1 (guanylate cyclase 1 soluble subunit beta 1)
- SLC26A1 (solute carrier family 26 member 1)
- APLNR (apelin receptor)
- SH3BP5 (SH3 domain binding protein 5)
- DNTTIP2 (deoxynucleotidyltransferase terminal interacting protein 2)
- PKIG (cAMP-dependent protein kinase inhibitor gamma)
- CYP1A2 (cytochrome P450 family 1 subfamily A member 2)
- ATP6V0A2 (ATPase H+ transporting V0 subunit a2)
- MT1G (metallothionein 1G)
- LDHC (lactate dehydrogenase C)
- GATD3 (glutamine amidotransferase class 1 domain containing 3)
- MEIS3P1 (Meis homeobox 3 pseudogene 1)
- NOX4 (NADPH oxidase 4)
- IFT122 (intraflagellar transport 122)
- PNLIPRP2 (pancreatic lipase related protein 2 (gene/pseudogene))
- NR3C2 (nuclear receptor subfamily 3 group C member 2)
- AHR (aryl hydrocarbon receptor)
- CA14 (carbonic anhydrase 14)
- ARID1A (AT-rich interaction domain 1A)
- STXBP1 (syntaxin binding protein 1)
- CASKIN2 (CASK interacting protein 2)
- NCR3 (natural cytotoxicity triggering receptor 3)
- DICER1 (dicer 1, ribonuclease III)
- ARL4A (ARF like GTPase 4A)
- EIF3M (eukaryotic translation initiation factor 3 subunit M)
- AAK1 (AP2 associated kinase 1)
- EPS8 (EGFR pathway substrate 8, signaling adaptor)
- CD40 (CD40 molecule)
- MAP2K2 (mitogen-activated protein kinase kinase 2)
- BHMT2 (betaine--homocysteine S-methyltransferase 2)
- EFR3B (EFR3 homolog B)
- BCKDHB (branched chain keto acid dehydrogenase E1 subunit beta)
- HADH (hydroxyacyl-CoA dehydrogenase)
- LOXL1 (lysyl oxidase like 1)
- ADAP1 (ArfGAP with dual PH domains 1)
- DSN1 (DSN1 component of MIS12 kinetochore complex)
- NR2F6 (nuclear receptor subfamily 2 group F member 6)
- C2orf68 (chromosome 2 open reading frame 68)
- UBQLN2 (ubiquilin 2)
- NUBP2 (NUBP iron-sulfur cluster assembly factor 2, cytosolic)
- ITGB3 (integrin subunit beta 3)
- CBLL1 (Cbl proto-oncogene like 1)
- ITCH (itchy E3 ubiquitin protein ligase)
- MLEC (malectin)
- ZNF821 (zinc finger protein 821)
- HSPG2 (heparan sulfate proteoglycan 2)
- DDB2 (damage specific DNA binding protein 2)
- DDX28 (DEAD-box helicase 28)
- EIF4B (eukaryotic translation initiation factor 4B)
- CPA2 (carboxypeptidase A2)

Down-regulated or lower (57):
- ABCD3 (ATP binding cassette subfamily D member 3)
- ABLIM1 (actin binding LIM protein 1)
- ADAM18 (ADAM metallopeptidase domain 18)
- ADAMTS7 (ADAM metallopeptidase with thrombospondin type 1 motif 7)
- AGK (acylglycerol kinase)
- AGXT (alanine--glyoxylate aminotransferase)
- AKR7A2 (aldo-keto reductase family 7 member A2)
- ANKRD36BP2 (ankyrin repeat domain 36B pseudogene 2)
- ARAP2 (ArfGAP with RhoGAP domain, ankyrin repeat and PH domain 2)
- ATP5MJ (ATP synthase membrane subunit j)
- ATP9A (ATPase phospholipid transporting 9A)
- C3 (complement C3)
- CALU (calumenin)
- CAPNS1 (calpain small subunit 1)
- CAPRIN1 (cell cycle associated protein 1)
- CARMIL1 (capping protein regulator and myosin 1 linker 1)
- CD3G (CD3 gamma subunit of T-cell receptor complex)
- CD7 (CD7 molecule)
- CDK17 (cyclin dependent kinase 17)
- CHD3 (chromodomain helicase DNA binding protein 3)
- CISD1 (CDGSH iron sulfur domain 1)
- CSGALNACT2 (chondroitin sulfate N-acetylgalactosaminyltransferase 2)
- CYLD (CYLD lysine 63 deubiquitinase)
- CYP39A1 (cytochrome P450 family 39 subfamily A member 1)
- DAXX (death domain associated protein)
- DBP (D-box binding PAR bZIP transcription factor)
- DDR1 (discoidin domain receptor tyrosine kinase 1)
- DIAPH1 (diaphanous related formin 1)
- DSP (desmoplakin)
- EID1 (EP300 interacting inhibitor of differentiation 1)
- ELK4 (ETS transcription factor ELK4)
- FDFT1 (farnesyl-diphosphate farnesyltransferase 1)
- G3BP1 (G3BP stress granule assembly factor 1)
- GAL (galanin and GMAP prepropeptide)
- GFPT1 (glutamine--fructose-6-phosphate transaminase 1)
- IPO9 (importin 9)
- KLHL21 (kelch like family member 21)
- MTCL1 (microtubule crosslinking factor 1)
- NPRL3 (NPR3 like, GATOR1 complex subunit)
- PRUNE1 (prune exopolyphosphatase 1)
- REG1CP (regenerating family member 1 gamma, pseudogene)
- RFC2 (replication factor C subunit 2)
- SMNDC1 (survival motor neuron domain containing 1)
- SMYD3 (SET and MYND domain containing 3)
- TFDP1 (transcription factor Dp-1)
- WSB1 (WD repeat and SOCS box containing 1)
- ZNF443 (zinc finger protein 443)
- ZNF783 (zinc finger protein 783)
- ZNF787 (zinc finger protein 787)
- ZNF79 (zinc finger protein 79)
- ZNHIT2 (zinc finger HIT-type containing 2)
- ZNHIT3 (zinc finger HIT-type containing 3)
- ZNHIT6 (zinc finger HIT-type containing 6)
- ZSCAN12 (zinc finger and SCAN domain containing 12)
- ZSCAN16 (zinc finger and SCAN domain containing 16)
- ZYX (zyxin)
- ZZEF1 (zinc finger ZZ-type and EF-hand domain containing 1)
